Gene set: MGS774 Murine age13wk heart AC5 transgenic v WT GSE11887
Species: Mus musculus
Database: Enrichr library SysMyo Muscle Gene Sets
Study: GSE11887
Set type: genes differentially expressed in disease samples or models against controls
Resource: http://sys-myo.rhcloud.com/

Down-regulated or lower (201):
1600020E01Rik, 2410017I17Rik, A430046D13Rik, A530016L24Rik, Abat, Abcb1a, Acaa2, Acad12, Acad8, Acadm, Acads, Acadsb, Acadvl, Acat1, Acot1, Adamts1, Adhfe1, Aifm1, Akap7, Alas1, Aldh2, Anapc16, Anks3, Anp32e, Apold1,
Arfrp1, Arhgap18, Arhgap9, Bckdha, Bcl6b, Brd9, Btf3l4, Carns1, Ccnl2, Cd34, Cdk8, Cenpa, Cep43, Cers4, Chd2, Cldn5, Clic1, Cntln, Col3a1, Col5a2, Coq2, Coq5, Cpt2, Cryz, Cs,
Dctn6, Ddx39b, Decr1, Dele1, Dgkz, Dhrs4, Dnajc28, Dnajc7, Dnttip1, Doc2g, Dpt, Dynlt3, E230013L22Rik, Echdc2, Echdc3, Echs1, Ecscr, Eepd1, Ehbp1, Eloc, Entpd5, Etfa, Etfrf1, Ets2, Fam193b,
Fap, Fbn1, Fbp2, Fbxo9, Fgf2, Filip1l, Flot1, Fnbp1l, Foxred1, Gatb, Gatd3a, Gcdh, Gfm1, Gimap8, Gm16793, Gmnn, Gmpr, Gramd4, Gypc, Hadh, Hadha, Hamp, Hmgcl, Hmgcs2, Hmgn3,
Hnrnpa2b1, Hnrnpdl, Hnrnph3, Hnrnpm, Hopx, Hsd3b7, Htra2, Idh2, Idh3g, Ift122, Immt, Impa2, Inha, Ivd, Kbtbd3, Kctd12b, Ldhd, Lgals4, Lrrfip1, LTO1, Luc7l3, Manba, Mdp1, Mettl28, Miso1,
Mmut, Mrpl9, Mrps25, Msrb2, Mxra8, Myh7b, Ndufs1, Ndufs2, Ndufv1, Nelfcd, Nr2c2ap, Tec, Nrep, Ntsr2, Nudt13, Oaf, Opa1, Orc5, P3h4, Pah, Pank4, Pccb, Pdha1, Phyh, Pithd1,
Plin5, Pmpca, Ppil1, Ppm1j, Prdx5, Pxdn, Rab20, Rab24, Rabep2, Rabif, Rad50, Rad51ap1, Rbmx, Rdh5, Rev1, Rida, Rnf207, Sdha, Selenbp1, Sh3bgr, Sirt3, Sirt7, Slc25a34, Slc25a42, Slc44a2,
Sltm, Smarce1, Smim5, Sorcs2, Ss18, Sucla2, Sybu, Me1, Tcta, Tiprl, Tmod4, Tnxb, Trap1, Trim39, Trim68, Trmt10b, Tubgcp6, Upf2, Upf3b, Vegfc, Vwa8, Wdr35, Xpo6, Zbtb12, Zfand4,
Zranb2
